Organism: Homo sapiens
Source: Harmonizome dataset CMAP Signatures of Differentially Expressed Genes for Small Molecules
Set type: small molecule perturbation
Association: gene-small molecule associations by differential expression of gene following small molecule perturbation
Measurement: gene expression by microarray

Increased expression (99):
ADK ANKRD36 ASMTL ATF2 ATP2B1 ATXN7 AZI2 C17orf75 CCPG1 CD300A CDKN2C CEP152 CHD9 CLCC1 CTSS DENND4A DPYD DUS2 EID1 EIF5B ELF2 ELOC EPB41L3 FASTK FLI1
GCA GIT2 GPSM2 HNRNPD HOMER1 IL1B ITM2B KIF20B KLHL7 KRIT1 LARP4 LIN7C MAFF MAGOH2P MAGOHB MAN1B1 MED7 MORC3 MSH3 NAA50 NACA4P PAK4 PALS2 PAPOLA PCBP2
PHACTR2 PICALM PLAGL1 PLK4 PNISR POLD4 PTP4A1 RAB11A RAD17 RBBP6 RGS1 RHEB RIOK3 RPL15 RPS6KB1 RSF1 SAT1 SCAF4 SEC23B SEC24D SIGLEC7 SLC16A7 SMG5 SNX11 SPN
SRSF11 SUB1 TAF12 TANK TIA1 TINF2 TMA16 TMED7 TMT1A TSPAN31 TVP23B UBA2 UBE2D1 UBE3A USF2 VPS26C WHR1 WIZ YIPF4 ZEB2 ZMYM2 ZNF280D ZNF426 ZNF79

Decreased expression (100):
- PPRC1 (PPARG related coactivator 1)
- IFIT2 (interferon induced protein with tetratricopeptide repeats 2)
- FBXL6 (F-box and leucine rich repeat protein 6)
- TSPAN32 (tetraspanin 32)
- SCN1B (sodium voltage-gated channel beta subunit 1)
- GTPBP2 (GTP binding protein 2)
- OVGP1 (oviductal glycoprotein 1)
- ADTRP (androgen dependent TFPI regulating protein)
- PCYT2 (phosphate cytidylyltransferase 2, ethanolamine)
- ADAT1 (adenosine deaminase tRNA specific 1)
- NHEJ1 (non-homologous end joining factor 1)
- ITPKC (inositol-trisphosphate 3-kinase C)
- ACOT13 (acyl-CoA thioesterase 13)
- NCKAP1L (NCK associated protein 1 like)
- INO80D (INO80 complex subunit D)
- YIPF1 (Yip1 domain family member 1)
- SNTA1 (syntrophin alpha 1)
- TRIM26 (tripartite motif containing 26)
- SLC12A2 (solute carrier family 12 member 2)
- CER1 (cerberus 1, DAN family BMP antagonist)
- QPRT (quinolinate phosphoribosyltransferase)
- STAC (SH3 and cysteine rich domain)
- GPR27 (G protein-coupled receptor 27)
- MRM1 (mitochondrial rRNA methyltransferase 1)
- GARRE1 (granule associated Rac and RHOG effector 1)
- JMJD4 (jumonji domain containing 4)
- ARHGAP10 (Rho GTPase activating protein 10)
- ZNHIT2 (zinc finger HIT-type containing 2)
- TSR2 (TSR2 ribosome maturation factor)
- GAA (alpha glucosidase)
- FHOD1 (formin homology 2 domain containing 1)
- PADI1 (peptidyl arginine deiminase 1)
- LMBR1L (limb development membrane protein 1 like)
- KIF5A (kinesin family member 5A)
- PDLIM2 (PDZ and LIM domain 2)
- TAC3 (tachykinin precursor 3)
- CEP70 (centrosomal protein 70)
- MBOAT2 (membrane bound glycerophospholipid O-acyltransferase 2)
- GLB1L2 (galactosidase beta 1 like 2)
- CHRNA2 (cholinergic receptor nicotinic alpha 2 subunit)
- SREBF1 (sterol regulatory element binding transcription factor 1)
- HERC5 (HECT and RLD domain containing E3 ubiquitin protein ligase 5)
- MAGEF1 (MAGE family member F1)
- IFITM3 (interferon induced transmembrane protein 3)
- SDF2L1 (stromal cell derived factor 2 like 1)
- ATAT1 (alpha tubulin acetyltransferase 1)
- PCDHGB5 (protocadherin gamma subfamily B, 5)
- B3GNT2 (UDP-GlcNAc:betaGal beta-1,3-N-acetylglucosaminyltransferase 2)
- CCNP (cyclin P)
- SH3GL1 (SH3 domain containing GRB2 like 1, endophilin A2)
- SLC9A1 (solute carrier family 9 member A1)
- WFS1 (wolframin ER transmembrane glycoprotein)
- IL2RB (interleukin 2 receptor subunit beta)
- DNAJC1 (DnaJ heat shock protein family (Hsp40) member C1)
- ACOT8 (acyl-CoA thioesterase 8)
- ZNF408 (zinc finger protein 408)
- NXPH3 (neurexophilin 3)
- STARD3 (StAR related lipid transfer domain containing 3)
- TXLNA (taxilin alpha)
- UNC45A (unc-45 myosin chaperone A)
- CNP (2',3'-cyclic nucleotide 3' phosphodiesterase)
- CALCOCO1 (calcium binding and coiled-coil domain 1)
- NUBP2 (NUBP iron-sulfur cluster assembly factor 2, cytosolic)
- KLK1 (kallikrein 1)
- PDPR (pyruvate dehydrogenase phosphatase regulatory subunit)
- IL2RG (interleukin 2 receptor subunit gamma)
- SLN (sarcolipin)
- EDAR (ectodysplasin A receptor)
- TRIM66 (tripartite motif containing 66)
- MCAT (malonyl-CoA-acyl carrier protein transacylase)
- SCAMP5 (secretory carrier membrane protein 5)
- APOD (apolipoprotein D)
- CD82 (CD82 molecule)
- SUV39H1 (SUV39H1 histone lysine methyltransferase)
- CD151 (CD151 molecule (Raph blood group))
- TGFB3 (transforming growth factor beta 3)
- GBA1LP (glucosylceramidase beta 1 like, pseudogene)
- CNR2 (cannabinoid receptor 2)
- CHST5 (carbohydrate sulfotransferase 5)
- DPF3 (double PHD fingers 3)
- DOK2 (docking protein 2)
- ERCC8 (ERCC excision repair 8, CSA ubiquitin ligase complex subunit)
- UBE2NL (ubiquitin conjugating enzyme E2 N like (gene/pseudogene))
- CHRNA6 (cholinergic receptor nicotinic alpha 6 subunit)
- HIVEP3 (HIVEP zinc finger 3)
- CPA4 (carboxypeptidase A4)
- GP1BA (glycoprotein Ib platelet subunit alpha)
- UPF2 (UPF2 regulator of nonsense mediated mRNA decay)
- DECR2 (2,4-dienoyl-CoA reductase 2)
- TMPRSS6 (transmembrane serine protease 6)
- CLDN11 (claudin 11)
- ZBED1 (zinc finger BED-type containing 1)
- AP1B1 (adaptor related protein complex 1 subunit beta 1)
- BBOF1 (basal body orientation factor 1)
- BAHD1 (bromo adjacent homology domain containing 1)
- FMO4 (flavin containing dimethylaniline monoxygenase 4)
- TYW2 (tRNA wybutosine-synthesizing protein 2)
- CNTNAP1 (contactin associated protein 1)
- C8ORF60
- MFSD11 (major facilitator superfamily domain containing 11)

Gene set: atropine oxide-1370
